# BRD-A29371732

Organism: Homo sapiens
Source: Harmonizome dataset LINCS L1000 CMAP Chemical Perturbation Consensus Signatures
Set type: small molecule perturbation
Association: gene-small molecule associations by differential expression of gene following small molecule perturbation
Measurement: gene expression by L1000 assay

Increased expression (418):
PDE12, PPEF1, ITGB1, PCYT1B, MYRIP, HNRNPA3P1, KIAA1549L, UNC93A, ZNF41, HTN1, KLF8, TRPM3, ESRRG, OR2B2, GPRASP3, FAM234B, MAGIX, SUV39H2, LHCGR, PUM2, MSH4, DDX17, GPR25, GRID2, CCDC82,
XRCC6, TAS2R16, BPY2, KL, KIAA0408, PTGES3, LRIG2, THSD4, SBSPON, SLC16A2, XCR1, HTN3, CLSTN2, PTTG2, MGAM, MCHR1, KRT37, SLC22A11, VLDLR, EPHA5, VENTXP1, ZNF204P, IFNA21, KRTAP9-9, LINC01278,
SPICE1, SCN8A, HSD3B1, SV2B, PMCHL1, OPN1SW, PTH2R, MAGEC3, KCTD3, MYO3A, PDE6C, KRT35, OR2J3, OR6A2, DNAJA1, PANX1, ZFAND5, SLC8A1, ABCC8, DNAJC28, PSG3, THAP9, ACADL, PLK2, GRIK1,
ZNF780B, CEP55, FGL2, HSPA12A, C1orf21, ZNF674, AQR, KLHL18, RAPGEF4, KCNV1, SEMA3E, IFNA5, RIC3, PPM1E, CNTNAP2, AZGP1P1, SAP30L, CPEB3, ITGB1BP2, GCM2, CHML, TUG1, CDADC1, MORF4L2, DHFRP3,
SRRD, MCF2L2, NR5A2, SCN11A, RYR3, H3-4, SLC17A1, MPZ, CLCA3P, CNGA3, SEZ6L, TRHDE, CD44, CCDC88C, QPCTL, ZNF81, ZNF480, CEP97, GLRA3, SLC22A4, ADAM23, HOMER2, H2BC14, B3GALT1, DRD3,
TLK2, SH3TC2, UBE3A, CHRM2, OR11A1, ZNF750, ABCD2, CYB5R2, USH2A, UBE2G1, KPNA1, RCAN3, HRH4, NIBAN1, SPO11, TDRKH, POLR3E, GPATCH2, XPO4, THPO, RHBDL1, HNRNPA2B1, POPDC2, WNT10B, ADCY10,
TMEM35A, MYH15, ZNF10, IFNA8, CDKN2A, PURG, ZNF471, CHST10, CST2, SYCE1L, FXN, PRDM4, GRM7, SLC22A2, PPBPP2, ROGDI, HTR7, INTS7, GABRB3, MORC1, SNHG3, TMEM268, WNT3, H2AZ1, FSTL1,
AGBL3, SLC47A1, KRTAP1-3, GPR176, USP12P1, CDK2, AFAP1, SPECC1L, BPESC1, MRM3, ANKRD34C, ZNF675, BRAP, KRTAP4-7, MPPED2, HBS1L, DCAF17, SYN3, AKR1D1, ZNF682, TAB1, KNL1, ZNF549, CHRM3, PRDM14,
DZIP3, DSC1, ZNF263, MINAR1, ADAMTS20, SEMG1, POLR3G, MTRF1L, IFNA2, PWAR5, KIF11, SLC13A1, PCNX1, SPG21, HEXA-AS1, TULP2, BRCA2, VNN2, ZIC3, GPR22, HNF4G, RFPL1, APOBEC3B, SCO2, NKG7,
GNRHR, RBMY2FP, ARL15, FAM135A, ZBED8, IL1RAPL1, SCAPER, TLL1, PSIP1, PIAS4, HAUS6, TUBGCP5, SRGAP3, NAP1L2, ADAR, FOXRED2, CBLL1, TRPV1, TRPC5, USP3, RAB5B, ST8SIA3, ATP8A2, RORB, METTL16,
GLP2R, TAS2R8, PCLO, PTK2, FYCO1, DOCK10, PLK4, TBX5, FOLH1B, ELOVL4, MAP2K4, OR2J2, STAG1, HSPA9, KCNJ1, CCSER2, PEX5L, NOX3, SIGLEC6, KLHL4, EPHX2, NBEA, RPS6KA6, HSPA6, TPI1,
CALML5, SLC2A3, DIAPH3, IFNA1, CRYBA2, HMGN5, HCRTR1, CDKL1, EIF4B, FAM13B, PHF14, FAM186A, SNRPD3, GABRA4, CUL3, DENND5B, MCM5, MTAP, AMELX, CST4, ATF4, PTPRK, PRPF3, APC, RIC8B,
TMEM144, NIN, CELSR3, MAP4K4, LOC730101, TAS2R7, CDH4, KCNH6, UFC1, USP27X, TRIM36, NELL1, IQCH, TSN, PTH, GDAP1, NONO, BUB3, RAB9BP1, ZFP69B, FGF12, POU1F1, AKT3, MAP3K7CL, PAX4,
NPTX1, PDE5A, SIGLEC1, NRDE2, EIF4G2, SLC4A8, OLFML2A, ADGRV1, NEUROD1, CAMK1G, CHST11, NPC1L1, ZBED4, JPH3, CFAP68, FAM20B, CELSR1, TAS2R9, AP4E1, CAPRIN2, SCAI, RABIF, CCDC121, CRYBA1, EIF3D,
POU4F3, MS4A2, ZNF236, MTMR8, SEC14L5, MGST2, FSHR, UNG, PSORS1C1, XRCC5, NPAP1, CRYBG1, RGS11, CACNA1C, CAST, PLXNC1, TENM1, CPNE6, SSTR2, ZNF214, ADH6, RANBP2, RIGI, ZNF174, ALLC,
HAX1, FBXO28, NDUFAF7, SNX29P2, IFNA16, SGCG, NPVF, RTCB, TNP2, ARHGAP11A, ZBTB33, MC5R, SPTBN5, MTMR7, HNRNPC, DPPA4, EGOT, CCT3, CST5, BTNL2, TMOD2, GALR3, GPX5, KCNJ10, TMEM184B,
CAPN6, NALF1, KCMF1, JOSD1, CCDC198, NEUROD2, KCNB2, SCRT1, LAG3, ATG2B, YARS2, RPS6KC1, SLC5A12, SUPT3H, DCC, JPH2, CCDC93, RAP2B

Decreased expression (272):
USP14 WSB1 KLHL27 KIF25 HOXB3 ARPC1B SKI TTLL3 CD1C POFUT1 SRI GPRIN2 ZC2HC1A CYP4F12 BTN2A3P IL3RA PLCB2 PEAK1 CLASRP ASIC4 NCOA3 CXCL3 MIR124-1HG KAT6A TRIM31
SGK2 PPP1CA H6PD FUZ SOX4 CCL13 CYTH3 NDUFV2 UEVLD TP53TG5 PCDHGA10 ALOX15 GPX7 YBX2 CSF1 PMS2P3 RCN2 DSPP MAPK9 ERO1A MYCBP FUT2 GALE CD1A SPP1
PRSS22 TPPP POLD2 GRIK5 LIPE TFF1 SLC67A1-AS TSNAXIP1 MYBPC3 SAMD14 MDM2 ACTR1B GOLGA7 NPR1 CCL22 BBOF1 MRAS GOLGA2 AKAP4 TJP3 EPS8 FBN1 RBM17 F13A1 TUT1
MADCAM1 CMKLR1 ARHGAP4 GLP1R SASH3 KYAT3 PHKG2 SMARCD2 MDH2 MORN1 PSMD13 RAB11FIP1 THOC1 HNF1B KCNIP2 TM2D1 TBL2 ELF3 LMBRD1 TMC6 ST14 MAP1LC3C ARF5 DNAH7 ADRB3
CCR6 PLXNB1 SLC67A1 FAM107A SPEF1 VIPR2 PAPPA UBOX5 PTGIR GFUS NDST2 CHRNA2 IFT52 BCORL1 YBX3 A4GALT PHF7 CXCL2 CLDN3 MOSPD3 HBZ GOLIM4 RAD9A TCL6 PAFAH1B3
PTGES2 MAGEH1 DNAH3 ALS2CL B4GAT1 PLCD1 PITPNM1 PYY2 UNC93B1 WNT2 MUC13 BLTP2 SCAF8 TMBIM1 RFX2 TMEM106B PADI1 UFL1 TWSG1 RSRC1 SLC17A5 POM121 PMS2P5 MAVS ICA1
YIPF2 DAPK2 UNC13A CLCF1 IRF5 POLDIP2 PRKCB NFAT5 FGF23 ITGB3 ZNF430 SLC18A3 POU2F2 POU3F4 SSH3 BUD23 TMEM231 PHOX2B BICDL1 SDC2 MTCH2 PIK3R1 CCL21 YWHAB PDE9A
CCNL2 BMX TWF2 OLIG2 KDSR EPN1 RHAG ELOVL1 DECR1 S1PR4 KCNQ1DN MAOA POLH SPA17 MAN2B1 TNFSF14 LRRC41 FUCA1 NDUFS8 RPL28 NTM ZDHHC13 CYP2A13 POLL GMCL1
ZNF205 FOXJ1 TMEM9B NDUFV1 LAMC2 ETHE1 ICOSLG ZNF862 CCDC85B HNMT ANXA4 TUBA4B COPB1 ITPA NFKBIA PIGZ PYGB ATP10A ZNF91 PDE6G HNF1A TSC22D4 LRRC40 DPT AHCYL1
HNF4A ITGA2B GJA4 TSPAN31 TRAPPC6A PDGFRA AP1G2 PCDHB12 OBSCN DCAF7 GYPB MASP1 PYY SNF8 SDK2 REM1 CCS FOLR2 ZMYND10 DNM1 SAP30 APOBEC3F PRKCD RER1 LINC00652
IL10RB POLR2J GEMIN7 TMEM47 NDUFB5 SLC22A7 JUN MTF2 PRSS53 GPR35 RPS16 MATN1 AGER NADSYN1 CHMP1B OSBPL9 MMP12 RABL6 TCIRG1 AKIRIN1 ZNF133 RPS19
